Tirabrutinib (hydrochloride)_SW 900
Homo sapiens, Harmonizome dataset Tahoe Therapeutics Tahoe 100M Perturbation Atlas

Tirabrutinib (hydrochloride) perturbation in SW 900 cell line (Tahoe Therapeutics)

Set type: drug perturbation
Association: gene-drug perturbation associations by differential expression of gene following drug perturbation
Measurement: gene expression by RNA-seq

Increased expression (100):
FTH1, HSPA5, CXCL8, HILPDA, NPM1, NDRG1, RNF145, P4HA1, ERO1A, FOS, SUCO, GOLGA4, FAM13A, RBPJ, VEGFA, LMNA, NAMPT, HSP90AB1, HELZ, CRIM1, EEF2, SFTPA2, FOSB, BHLHE40, NUP58,
PRRC2C, COPA, EMP1, RICTOR, PABPC1, UBA6, P4HB, SOD2, NOP58, APLP2, CD109, EZR, OGA, ZNF292, PPP1CB, YBX3, UGCG, SPAG9, YWHAZ, GPRC5A, PPP1R15A, ABL2, SLC2A3, WDR45B, ARIH1,
TPD52, INSIG2, HNRNPU, BIRC3, SPTBN1, NFKBIA, SLC2A1, RBM39, EPS8, NFATC2, CAPZA2, MYH9, TPR, HIVEP2, HDGF, CANX, ACADVL, DHX15, SRP54, PPP2R2A, SETD5, RFX2, DNAJC3, PELI1, ZSWIM6,
KDM2A, CRY1, CALR, PSMD14, SEC23A, UBR5, RBM25, ATF3, PDIA6, HIPK1, FHIP1A, FXR1, NAP1L1, QKI, DDIT4, ADAM17, KTN1, RAB8B, PIM3, EGLN1, ADAM9, MAPKAPK2, KMT2E, YBX1, SEC24A

Decreased expression (100):
NRG1 PTGS2 HMGA2 CYP1B1 FN1 ITGA1 GLIS3 EFNA5 ASPH TMEM156 DCBLD2 ITGA2 HIPK2 VCL NRIP1 EXT1 SYT1 OSMR NRP1 KLHL5 CDH11 KCNQ5 SQSTM1 IFI16 RAI14
NTN4 SOX4 PLCB1 TAS2R14 IFI27 ETV1 TFPI ZBTB20 ETV6 LRMDA ABCA1 RUNX2 TMSB10 NPAS2 TSC22D1 FOXP1 AEBP2 STAT1 AOPEP MBD5 HPCAL1 FAM20C SCD BICD1 ACTG1
NPC1 RANBP17 RNF213 TTC28 SLC35F3 IMMP2L DNAH5 PRH1 FTL NBEA MCTP2 RAD51B ITGB5 TOP1 B4GALT5 ZC3HAV1 ADD3 BABAM2 TNS3 HS2ST1 PARP14 BAZ2B IFI6 NAV1 ZMYND8
SEPTIN9 EIF2AK2 CDC42BPA PALLD DNAH14 TSHZ2 TPT1 ARHGAP5 PDE4D DPYD TMEM165 HSP90AA1 RASSF8 PHC2 MAML2 SSH1 S100A6 RAB31 IRF2BP2 PHLDA1 MX2 BPTF LAMA4 GCC2 PRKCA
